CPC006 HT29 6H-tw 37-10.0
Homo sapiens, Enrichr library LINCS L1000 Chem Pert

Set type: genes differentially expressed after treatment with a drug or compound
Resource: https://clue.io/

Up-regulated or higher (22):
- ERAL1 (Era like 12S mitochondrial rRNA chaperone 1)
- ANO10 (anoctamin 10)
- BIRC2 (baculoviral IAP repeat containing 2)
- CDC40 (cell division cycle 40)
- TLCD3A (TLC domain containing 3A)
- GTF2H3 (general transcription factor IIH subunit 3)
- GHR (growth hormone receptor)
- EPS8L2 (EPS8 signaling adaptor L2)
- ATP5F1D (ATP synthase F1 subunit delta)
- APOE (apolipoprotein E)
- HOMER2 (homer scaffold protein 2)
- NFATC3 (nuclear factor of activated T cells 3)
- VAV3 (vav guanine nucleotide exchange factor 3)
- HEMK1 (HemK methyltransferase 1, mitochondrial release factors N(5)-glutamine)
- ADH5 (alcohol dehydrogenase 5 (class III), chi polypeptide)
- FAM149B1 (family with sequence similarity 149 member B1)
- SH3BP5 (SH3 domain binding protein 5)
- GADD45B (growth arrest and DNA damage inducible beta)
- HLF (HLF transcription factor, PAR bZIP family member)
- BGN (biglycan)
- CENPS (centromere protein S)
- ANKRA2 (ankyrin repeat family A member 2)

Down-regulated or lower (29):
CDKL5, ITIH4, ARHGDIB, BCAR3, HTR3A, AHCYL2, CHIC2, FAM120A, PSME2, ARHGEF10, APAF1, GRK3, DAXX, OXCT1, KIAA0509, ATP5MJ, HNRNPC, PRUNE1, GPLD1, HROB, BTN3A1, KAT8, FERMT2, NPRL3, RPN1,
ZC2HC1C, WASF3, NENF, GPATCH3
